Gene set: CPC006 A375 24H-BRD-K89692698-160.0
Species: Homo sapiens
Database: Enrichr library LINCS L1000 Chem Pert
Set type: genes differentially expressed after treatment with a drug or compound
Resource: https://clue.io/

Up-regulated or higher (27):
ACBD3, ANXA2P1, ANXA2P2, AP3B1, ARHGEF17, BHLHE40, CBLL1, CCL17, CEP76, CHAC1, CTSL, DCAF6, DYNC1LI2, ERAP1, FUBP1, GMFB, H1-10, IGHM, ITGB1BP1, KCNK5, LEPR, NSUN6, NTRK1, PKLR, SMC1A,
TBC1D1, WIPI1

Down-regulated or lower (14):
EED, GNPDA1, ARFIP1, IFNA2, TUBB6, COL5A1, ARIH2, CREBBP, AOAH, DYRK1B, ELF5, AAGAB, ASGR1, ADCY2
